# BD-22-KS33_10uM

Organism: Homo sapiens
Source: Harmonizome dataset NIBR DRUG-seq U2OS MoA Box Gene Expression Profiles
Set type: drug perturbation
Association: gene-drug perturbation associations by differential expression of gene following drug perturbation
Measurement: gene expression by RNA-seq

Dose=10uM, Aptazapine, ADRA2A antagonist targeting ADRA2A (Novartis, 51355)

Increased expression (242):
NAXE, TMSB10, MDK, KRT81, HCFC1R1, C19orf33, RPP21, RNASEH2C, S100A6, TIMM50, RPS2, BAX, FTL, MRPL13, RPL35, NDUFAF3, PGP, S100A9, APRT, FAU, BLVRB, LAGE3, FAHD2A, DCXR, UQCC2,
GPNMB, MZT2B, RPS5, PSMB3, S100A2, MZT2A, INSL4, GPX4, RPS19, SELENOW, BOLA2B, SELENOM, EEF1D, CSNK2B, GPX1, RPL28, TMEM160, CCL26, CDPF1, NDUFB11, LY6E, TSTD1, PHLDA2, SERF2, CNFN,
LGALS3BP, PHPT1, TMEM141, SCAND1, NDUFS8, RHOG, PHLDA3, JUND, GADD45GIP1, PFN1, SH3BGRL3, ISG15, MEA1, RPL15, RPS18, COPS6, NAA38, FAHD2B, C11orf24, RNF181, NME4, QPRT, DENND10, BCL7C, RAD51C,
ATP5IF1, SYNGR1, NDUFA13, ALDOC, PFDN5, CCDC85B, TXNDC17, NDUFS7, MRPL41, OAZ1, AURKAIP1, IFI27L2, BDH1, BEX2, BLOC1S1, METTL26, NME3, MAGED2, DISP3, CIAO2B, NDUFB9, RPLP2, C5orf46, AK1, PAXX,
FKBP2, SCO2, RPS15, TP53I3, TUBA4A, CARHSP1, GSDMD, URGCP-MRPS24, PSME1, UQCRC1, MIEN1, UBB, FOLR2, ELOB, C8orf82, ANTKMT, NQO1, YIF1A, TP53I11, CUTA, YIF1B, NNMT, TMEM147, IFITM3, TUBB2A,
HSPB1, TSPO, EIF4EBP1, ROMO1, ECH1, RPL11, SOAT2, GMPPB, GPS2, FDXR, TUBA1B, RRAS, ARID5A, NDUFA3, UCP2, NINJ1, S100A13, GCH1, RPSA, NPPB, NDUFA7, ETFB, GAST, YDJC, AKR7A2,
LARP6, POP7, GALK1, PTPMT1, DPM3, PIDD1, RPS4X, TAC4, ORMDL2, PSMB4, AVPI1, UBASH3A, TK1, STARD10, RPL29, NDUFB7, VSTM1, DNPH1, POMZP3, SNRPD2, RIN3, LSM7, GAMT, TRMT112, TAF10,
ANKRD9, COX4I1, TCEAL7, PRDX1, GPS1, MYL1, CREB5, LINC02762, M6PR, TRIM58, TMEM255A, RASSF7, CCNI, SLC48A1, MTA3, SLC25A6, SPANXN3, TUBA1A, SNRNP25, PPDPF, FMC1-LUC7L2, PAFAH1B3, NDUFB2, COX6B1, ATP5MC1,
SYCE1L, GGTLC2, ANAPC16, LURAP1L, MMP23B, AGTRAP, MCRIP1, SERPINE1, SIPA1, LGALS1, RUNX2, BBC3, TNS4, SLC9A9, TCERG1L, OST4, TMEM54, CRLF1, RPL7A, CDC42EP1, SYTL3, AKR1A1, RPS27L, ATP6V0B, GUK1,
A1BG, CSRP1, PPP1R14B, PXDN, ERG28, CD9, SAC3D1, METRN, SLC25A1, TMEM134, RABAC1, POLR2L, HAGHL, SULF2, APEH, INHBA, EXOSC4

Decreased expression (178):
HSPA8, HSP90AB1, DHRS2, SNRPA, DNAJC5, RBM3, RPL22L1, MED10, RUVBL1, PPM1G, RBM14-RBM4, CHD4, KRT75, ID1, HSPA1A, MCM3, DTYMK, DNAJC11, APEX1, TPM1, SERPINH1, PRPF19, HDGF, NONO, SKA2,
RTCB, HUWE1, EIF3C, CENPF, SLC52A2, EIF6, TKFC, HNRNPDL, USP5, EBNA1BP2, SHC1, CSKMT, HNRNPC, MCM5, SF3B3, HNRNPA2B1, HNRNPD, EWSR1, CPNE1, TMED2, PIF1, ATP6V1H, SRSF5, DNPEP, RAN,
PCBP1, KPNB1, VCP, TLK2, PLK1, SRSF2, XPC, MED24, CSDE1, EIF2S1, CHMP4B, DYNLL1, HSD17B4, RRP36, SMIM19, MAP2K5, NOP16, KIF23, ILF2, ESYT1, HSPA5, NAA20, TRIM28, CALM2, SDF2L1,
ADGRE5, ANKRD11, DKC1, GATB, MKI67, CIRBP, UBOX5, ATXN10, SYNCRIP, CCT7, POGZ, HNRNPA1, MYH9, ABCF2, GAS6, DNAJC7, KIF20A, PSMD3, DHX15, MCM6, PTMA, CLSTN1, KTN1, MRPS34, SLC25A3,
BUB1B, ATAD3B, EIF4A2, DNAJA1, MAPKAP1, HNRNPAB, TCF25, ELAVL1, FERMT3, MAPK1, SFPQ, MRPL14, PES1, GNB1, AURKA, SUN2, GADD45B, ANP32B, PHB2, KIF5B, FAF1, GNB1L, GTF2IRD1, P3H1, CDCA3,
PEX14, EIF4EBP2, MRPL58, DHRSX, CDKN3, FUS, TMSB4X, TBCD, TNS3, MICAL2, SNRNP200, RAB32, POTEF, PPP2R1A, SMG9, UBE2E3, XRCC6, MRPS7, AFG3L2, DAXX, PABPC4, SIRPA, KHDRBS1, RAD23A, HMGCL,
ARPC4-TTLL3, VAMP3, CTNND1, UPF2, SF3B4, SRSF3, PHF19, HSPBP1, EEF2, MTERF4, PPP1R10, ACTG1, STAU1, LSM14B, AMFR, UBE2C, WDR1, PITPNB, LRRN1, CAPN2, TPX2, NUP98, MAP4, CCT3, TXNRD1,
TNRC18, LRRC47, ARFGEF2

Link: https://pubchem.ncbi.nlm.nih.gov/compound/51355
